# Alpha-Methylserotonin

Organism: Homo sapiens
Source: Enrichr library LINCS L1000 Chem Pert Consensus Sigs
Set type: genes differentially expressed after treatment with a drug or compound
Resource: https://maayanlab.cloud/sigcom-lincs/#/Download

Up-regulated or higher (243):
ABCC4, ABCD3, ACLY, ACSL1, ADM, AGTR1, AK1, AKR1C1, AKR1C2, AKR1C3, ALDH1A1, ANPEP, ANXA3, APLP2, APOC1, APPBP2, ARG1, ARHGAP29, ARHGDIB, ARHGEF10, AZGP1, B4GALT5, BASP1, BLVRB, C5,
CA9, CALCRL, CALML3, CALML5, CASP10, CAV1, CAV2, CAVIN2, CCN2, CCNA2, CCNB2, CD55, CD93, CDA, CDC42EP3, CEACAM6, CHST15, CITED2, CKS2, CLCA2, CLCN3, CLEC2B, COXFA4L2, CSTA, CTSH,
CXCL1, CXCL6, CYB5A, CYBRD1, CYP4B1, CYTL1, DAPK1, DCAF10, DCHS1, DFFA, DHCR24, DKK3, DRAM1, DUSP1, ELOA, EPHA2, EPHB6, EREG, F2RL1, FABP5, FBN1, FBXO21, FBXO3, FCGRT, FILIP1L,
FSTL1, FZD10, GAL, GALC, GALNT14, GALNT3, GAS6, GDF15, GMPR, GNG12, GOLGA4, GSTA1, GSTP1, HERC1, HIPK1, HOMER3, HSD17B2, HSPA4L, ICAM2, IER5, IFNGR1, IGF2BP3, IGFBP4, ITGA6, ITGAE,
IVNS1ABP, KANK1, KAZN, KCTD12, KLHDC2, KLK10, KLK11, KLK5, KLK6, KLK7, KLK8, KRT15, LAMP3, LMO2, LPCAT1, LTBP1, LYZ, MAD2L1, MAFB, MALL, MAP4K4, MARCKS, MED13, MELK, MET,
METTL8, MGAM, MGLL, MGP, MINPP1, MMP10, NBL1, NDNF, NEFH, NFATC3, NNMT, NOL11, NOTCH1, NT5E, NUDT4, NUP160, OSBPL3, P3H2, PAK6, PALMD, PCF11, PCNA, PDE4B, PDIA5, PDSS1,
PDZD2, PDZD8, PDZK1, PDZK1IP1, PELI1, PGC, PHACTR4, PI3, PLK2, PLSCR4, PPL, PPM1D, PPP1R3C, PPP2R3C, PSMB5, PTPN13, PTPRZ1, PUDP, PYCARD, RAI14, RARRES2, RBM47, RBPMS, RECK, RIN2,
RUVBL1, S100A12, S100A9, S100PBP, SAR1B, SCAND1, SELENOW, SERPINB3, SERPINB6, SERPINE2, SFTPA2, SFTPD, SIK1, SLC16A1, SLC17A3, SLC22A4, SLC30A1, SLC7A7, SOX9, SPAG9, SPINT2, SPRY1, SRGN, STAG2, STEAP3,
STK17A, STOML2, STX3, TACSTD2, TAGLN, TBC1D8, TBC1D9, TBPL1, TEX2, TFPI, TGFA, TIMP2, TLK2, TLR4, TM4SF1, TMC5, TMSB15A, TPM1, TPPP3, TRIB2, TRIM22, TSPAN1, TSPAN4, TSPAN6, TSPAN8,
TUBA4A, UBE2A, UBR4, UNC13B, VAMP3, VNN1, VWF, WEE1, WNT5A, YME1L1, ZBTB18, ZEB1, ZFAND6, ZMYM2, ZNF185, ZNF217, ZNF423, ZNF532

Down-regulated or lower (243):
MAGEA3, DAZAP2, ARF3, CAPN6, ESF1, CLNS1A, ZFAND1, ZC2HC1A, IL6, KLF2, ERGIC2, KRT8, MAGEA12, NRIP1, SYBU, RERGL, LRRN3, SPINK1, ISOC1, KCNJ16, SDC2, F13A1, KIF1A, ADGRE5, EIF2S3,
XYLT1, HLA-DQA1, GRINA, LGR5, LDHB, NPM1, MKNK1, ATP6V0E2, SLC2A10, SLC39A14, IFITM1, ASNS, FAM110B, SYCP2, PTN, SCNN1A, CCL19, SORL1, DEPTOR, ALCAM, NCK2, MAGEA10, UCP2, SEMA4C, SERPINI1,
INPPL1, POLR2K, MAGEA6, CRIP2, PWP1, SCG5, TPD52, GOLGA8A, LRIG1, NCAM1, TOX, MAGEA1, CBX6, PSCA, MT1F, TCEA1, LITAF, TCL1A, MSX1, KRT20, IL7R, MT2A, EIF3E, TNFAIP3, KRT18,
A2M, COL9A3, S100B, NPDC1, PARP8, SMARCD2, ISG15, TNC, HEY1, ARHGAP1, PRKACB, AUTS2, GGH, KLF9, CEMIP2, FYB1, ECHDC2, ZNF277, SH3GLB2, SLC27A6, MPO, EIF4B, LEF1, PIK3R1, CCL2,
DSTN, PCP4, CTNNA2, PFDN5, NFKB2, MT1E, IRF4, MPPED2, ATP2B4, FGF1, KRT19, NAP1L2, CRKL, MT1X, FNDC3B, PIK3C2B, PNMA8A, TIMM9, KLRB1, PCLO, APOD, PAQR6, DLD, CADM1, STAT4,
DNAJC12, FOXA1, TRPS1, COX7A2L, SLC7A1, KCNMB1, MEOX1, NRN1, PLOD2, PCBP2, G3BP1, ARHGEF18, PFN2, PDE3B, MICAL2, ASPN, AMIGO2, TSPOAP1, DTNA, ANXA6, PDE8B, HOXC6, CAP2, GNAS, BMP7,
PUF60, CHN1, RAD23B, RNF167, COG7, GCG, TUBB6, CSRP1, MT1H, BCAT1, OXR1, LEFTY1, ADAMTS1, PCCA, PABPC3, IGFBP5, DHRS2, HAPLN1, LTB, SEMA5A, ARMCX3, MXI1, FAM13B, UCHL3, TCFL5,
CCR7, MT1G, NDRG2, UBQLN2, THBS2, OLFM4, NNT, CCN3, EYA2, TOMM20, CDC25B, CPSF1, CST1, GRIA2, CCL21, MAGEA4, NKX2-2, LAMP5, CHGB, ZBTB10, CEMIP, BLNK, NPAS3, CSF1R, ATP5F1E,
CTH, EFHD1, PPIF, TENT5A, JUND, MAOA, CDH19, SYNM, STK38L, HPGD, APLP1, CAMK2B, RNF130, HGF, FOXG1, MATN2, SCRG1, DSP, ABAT, IGSF1, PRAME, PCSK1, PLEKHB1, NTM, FCMR,
LRRFIP1, FSD1, EDN3, CEP57, MT1HL1, PTGER4, SAMHD1, SHC1, TPBG, COL11A1, PIK3CD, SOBP, UGDH, ANP32B, PLCB4, UGT2B17, PTCH1, COL6A1
